Gene list: CPC006 LOVO 6H-compound 12-10.0
Species: Homo sapiens
Database: Enrichr library LINCS L1000 Chem Pert
Set type: genes differentially expressed after treatment with a drug or compound
Resource: https://clue.io/

Up-regulated or higher (54):
- ACLY (ATP citrate lyase)
- ACOT9 (acyl-CoA thioesterase 9)
- ADRB2 (adrenoceptor beta 2)
- AFF1 (ALF transcription elongation factor 1)
- ALDH18A1 (aldehyde dehydrogenase 18 family member A1)
- ANK1 (ankyrin 1)
- APAF1 (apoptotic peptidase activating factor 1)
- APMAP (adipocyte plasma membrane associated protein)
- ATP6V0A1 (ATPase H+ transporting V0 subunit a1)
- BEX4 (brain expressed X-linked 4)
- BIRC5 (baculoviral IAP repeat containing 5)
- BRD3OS (BRD3 opposite strand)
- C6orf62 (chromosome 6 open reading frame 62)
- CACNA1A (calcium voltage-gated channel subunit alpha1 A)
- CASP1 (caspase 1)
- CCDC25 (coiled-coil domain containing 25)
- CDC14B (cell division cycle 14B)
- CDK5R1 (cyclin dependent kinase 5 regulatory subunit 1)
- CNOT4 (CCR4-NOT transcription complex subunit 4)
- CRK (CRK proto-oncogene, adaptor protein)
- CTTN (cortactin)
- DKFZP434A062 (uncharacterized LOC26102)
- DTX2 (deltex E3 ubiquitin ligase 2)
- ENPP1 (ectonucleotide pyrophosphatase/phosphodiesterase 1)
- EPB41L1 (erythrocyte membrane protein band 4.1 like 1)
- ERBIN (erbb2 interacting protein)
- FAT1 (FAT atypical cadherin 1)
- GM2A (ganglioside GM2 activator)
- GUCY1B1 (guanylate cyclase 1 soluble subunit beta 1)
- HLA-DRA (major histocompatibility complex, class II, DR alpha)
- IDH2 (isocitrate dehydrogenase (NADP(+)) 2)
- IFNW1 (interferon omega 1)
- IKBKB (inhibitor of nuclear factor kappa B kinase subunit beta)
- IL13RA1 (interleukin 13 receptor subunit alpha 1)
- KIAA0509
- LSM14A (LSM14A mRNA processing body assembly factor)
- MARF1 (meiosis regulator and mRNA stability factor 1)
- MARS1 (methionyl-tRNA synthetase 1)
- MRFAP1L1 (Morf4 family associated protein 1 like 1)
- NPAS2 (neuronal PAS domain protein 2)
- NPFFR1 (neuropeptide FF receptor 1)
- NR3C1 (nuclear receptor subfamily 3 group C member 1)
- NR3C2 (nuclear receptor subfamily 3 group C member 2)
- NRG1 (neuregulin 1)
- NUP42 (nucleoporin 42)
- P2RY14 (purinergic receptor P2Y14)
- PRDX4 (peroxiredoxin 4)
- PTPRC (protein tyrosine phosphatase receptor type C)
- RGS9 (regulator of G protein signaling 9)
- TCP11L1 (t-complex 11 like 1)
- TM6SF1 (transmembrane 6 superfamily member 1)
- ZNF362 (zinc finger protein 362)
- ZNF783 (zinc finger protein 783)
- ZNHIT2 (zinc finger HIT-type containing 2)

Down-regulated or lower (44):
- TLE6 (TLE family member 6, subcortical maternal complex member)
- GYG2 (glycogenin 2)
- CDKN1C (cyclin dependent kinase inhibitor 1C)
- BAHD1 (bromo adjacent homology domain containing 1)
- C2 (complement C2)
- PLXNA1 (plexin A1)
- STAT1 (signal transducer and activator of transcription 1)
- DFFB (DNA fragmentation factor subunit beta)
- AGER (advanced glycosylation end-product specific receptor)
- EEF1D (eukaryotic translation elongation factor 1 delta)
- HNRNPH2 (heterogeneous nuclear ribonucleoprotein H2)
- PAPPA2 (pappalysin 2)
- DUSP7 (dual specificity phosphatase 7)
- LOC440434
- APOBEC3A (apolipoprotein B mRNA editing enzyme catalytic subunit 3A)
- BABAM2 (BRISC and BRCA1 A complex member 2)
- SNHG20 (small nucleolar RNA host gene 20)
- FGFR2 (fibroblast growth factor receptor 2)
- CSNK1G1 (casein kinase 1 gamma 1)
- CACNA1I (calcium voltage-gated channel subunit alpha1 I)
- TNFRSF4 (TNF receptor superfamily member 4)
- MYBL2 (MYB proto-oncogene like 2)
- ADM (adrenomedullin)
- CPN2 (carboxypeptidase N subunit 2)
- B4GALT1 (beta-1,4-galactosyltransferase 1)
- ATF7IP (activating transcription factor 7 interacting protein)
- HADHB (hydroxyacyl-CoA dehydrogenase trifunctional multienzyme complex subunit beta)
- AKAP13 (A-kinase anchoring protein 13)
- APOBEC3B (apolipoprotein B mRNA editing enzyme catalytic subunit 3B)
- SESN1 (sestrin 1)
- OPLAH (5-oxoprolinase, ATP-hydrolysing)
- RGS5 (regulator of G protein signaling 5)
- SIKE1 (suppressor of IKBKE 1)
- ELAC2 (elaC ribonuclease Z 2)
- ADAT1 (adenosine deaminase tRNA specific 1)
- DPF2 (double PHD fingers 2)
- ITGA2B (integrin subunit alpha 2b)
- TJP1 (tight junction protein 1)
- GOSR1 (golgi SNAP receptor complex member 1)
- CALCRL (calcitonin receptor like receptor)
- CAPN10 (calpain 10)
- BAHCC1 (BAH domain and coiled-coil containing 1)
- CHD8 (chromodomain helicase DNA binding protein 8)
- MMP2 (matrix metallopeptidase 2)
